Doxepin-147 mg/kg in CMC-Rat-Heart-3d
Rattus norvegicus, Enrichr library DrugMatrix

Set type: genes differentially expressed in rat or human cells and tissues after a compound
Resource: https://ntp.niehs.nih.gov/drugmatrix/

Up-regulated or higher (257):
Rbbp7, Rps11, Tln2, Srsf5, Ap2m1, Pofut2, Bckdhb, Anp32e, Popdc2, Cdk11bl1, Slc4a1ap, Med1, Gpc1, Sptbn1, Chchd3, Chmp5, Vegfa, Zfand6, Akr1b1, Trnt1, Retreg1, Mdh2, Vdac3, Ugp2, Tns1,
Inhbe, Man1c1, Mgp, Sult1a1, Nr1d2, Scn7a, Dab2ip, Ckm, Ccdc141, Etfb, Ptpn3, Cd63, Carhsp1, Fmc1, Mrps5, Glul, Adprhl1, Ptpn11, Zfp36l2, Golga4, Pdp1, Banf1, Sec31a, Mpc1, Tgoln2,
Fh, Pde4b, Cic, Tob2, Arl2bp, Myh11, Marchf6, Luc7l2, Dock9, Hadh, Usp18, Dlc1, Usp2, Tarbp2, Dcph1, Msl2, Pola2, Gbe1, Cpt1b, Prkar1a, Mat2b, Ttc1, Tnni3, Pttg1ip, Hmga2,
Uqcrc2, Prdx2, Fundc1, Id1, Mmrn2, Aldh6a1, Pan3, Tspan12, Penk, Cdk19, Fbxw5, Mylk3, Nme2, Fcgrt, Acadl, Coq10a, Gsta2, Col6a3, Notch1, Asic3, Ctnnal1, Sesn1, Tle5, Nptxr, Sorbs1,
Tpt1, Chd7, Tcp11l2, Mdh1, Clic2, Cxxc5, Son, Ptgr1, Herpud1, Tacr1, Ankrd10, Hadhb, Lamp1, Clic5, Smad5, Klf9, Nptn, Ubl3, Cox5a, Gpcpd1, Prdx1, Higd1a, Nlgn2, Sparcl1, Foxa3,
Apoe, Dapk1, Dgat2, Plxnb1, Emc3, Ankmy2, Cox8b, Psmd11, Dennd2b, Ppfibp1, Nek9, Atp1b1, Psmc2, Atp5po, Glod5, Ppp3ca, Sulf2, Gpihbp1, Kat2b, Mxd4, Kmt5c, Bhlhe41, Snx33, Ldhb, Commd8,
Alas1, Ttc7b, Serpini2, Nek7, Pde4dip, Tmem50a, Shmt2, Hspa8, Vps25, Eif4ebp1, Pln, Aoc3, Gpx3, Pecr, Pcca, Adora3, Rab11fip5, Acat1, Ccng1, Cep85, Ubr5, Retsat, Ints13, Mybpc3, Hrc,
Ehd1, Ndufb8, Ndufs2, Lrg1, Rreb1, Mknk1, Plcg1, Atp5f1a, Pnpla2, Uqcrh, Oas1k, Galnt2, Abhd8, Ccnt2, Urod, Trim72, Mavs, Arl8b, Lmod2, Bag3, Hprt1, Depp1, Dusp11, Rbbp6, Mmp2,
Egln1, Ngdn, Fam76a, Tcf4, Pmpca, Rnase4, Hand1, Cyp4b1, Tcea3, Trappc13, C1qbp, H1f0, Actn2, Rps3a, Dcn, Ypel3, Hypk, Pyroxd2, Bzw2, Adamtsl4, Katnbl1, Nomo1, Tpm1, Doc2g, Dsp,
Ddx25, Jade1, Ndufa10l1, Fgf9, LOC100125365, Cryab, Mfn2, Hrg, Rtn2, Sdcbp, Inpp5a, Prodh1, Ivns1abp, Trak1, Coq3, Per1, Wbp2, Adh1c, Pts, Zeb1, Agrn, Alpk3, Cdv3l1, Trappc6a, Itga7,
Rapgef5, Pik3ip1, Nfe2l1, Rere, Atp5mf, Pitpnb, Ndufs6

Down-regulated or lower (343):
Acaa2 Acads Acadvl Ackr3 Acsl1 Acta1 Acta2 Adi1 Agl Alas2 Alox15 Amhr2 Anxa1 Ap1s2 Apln Apoo Araf Arf4 Arid2 Armcx3 Atf3 Atp1b3 Atp5f1c Atp5f1d Atp5mc1
Atp5mc2 Atp5mc3 Atp5pb Bmal1 Bola3 Bpgm Bpnt1 Bri3 Btbd1 Btf3 Btg2 Bzw1 Ca14 Calm2 Calm3 Canx Casq1 Casq2 Cav1 Cavin1 Cavin3 Ccn2 Ccnd2 Cd36 Cd48
Cd74 Cdc42 Cdc50a Cfap20 Cfl1 Chmp6 Chtopl1 Ciapin1 Cidea Cisd1 Clpx Clu Col14a1 Col4a1 Col4a5 Col5a3 Cops9 Copz1 Cox10 Cox6a2 Cox7a2l Cox7b Crat Cs Csde1
Csrp1 Ctbp1 Cycs Ddit4l Decr1 Dhrs7c Dnaja2 Dnajc15 Dot1l Dph3 Dram2 Dstn Dus1l Dusp3 Dynll1 Dyrk2 Echs1 Eci3 Eef1b2 Eef1g Eef2 Efnb3 Egln3 Ehd4 Eif2s1
Eif3h Eif4e2 Eln Emc6 Etnk1 Fads3 Fermt2 Fhl1 Fhl2 Fitm1 Flna Fth1 G0s2 G3bp2 Gask1b Gdi2 Gja1 Gnb1 H2ax Hacd1 Hacd2 Hcfc1r1 Hhatl Higd2a Hikeshi
Hltf Hopx Hsbp1 Hspa5 Hspb6 Hspb8 Hspe1 Ibsp Igfbp3 Igfbp5 Immt Iqsec2 Isca1 Itgb1bp2 Itm2c Jtb Kank1 Kcnt1 Kdelr1 Kgd4 Klhl41 Lage3 Ldha Ldhal1 Lhfpl6
Lmcd1 LOC685548 Loxl1 Lrrc4b Lsm5 Lynx1 Macrod1 Mbd3 Mef2a Mgat3 Micos10 Miga2 Mims1 Mlip Mmp15 Mrfap1 Mrpl15 Mrpl18 Mrpl45 Mrps14 Mrps16 Mrps18b Mtus1 Myadm Myl3
Nap1l4 Napa Ndrg4 Ndufa3 Ndufaf8 Ndufb10 Ndufb11 Ndufb5 Ndufb7 Ndufs7 Ndufv2 Nfib Nnt Npm1 Ntmt1 Nudt4 Obscn Osbpl9 P4hb Palm2akap2 Pank4 Papolb Pccb Pcolce Pdk1
Pdk4 Pdlim3 Pfdn1 Pfdn5 Pgam1 Pgk1 Pgm2 Phb2 Phospho1 Pkdcc Pkp2 Pla2g5 Plekhb2 Plpp3 Pole4 Popdc1 Postn Ppa1 Ppif Ppm1b Ppp1r14c Ppp1r18 Ppp1r3c Ppp2ca Ppp2r1b
Prph Prr13 Psma1 Psmb3 Psmb7 Ptgr2 Puf60 Rab11a Rab11b Rab5if Rack1 Rangrf Rarres2 Rcan2 RGD1563521 Rgs5 Rhoa Rhoc Rnf114 Rpl10 Rpl10a Rpl12 Rpl23 Rpl39 Rps15
Rps19 Rps20 Rps6 Rps8 Rpsa Rras2 RT1-Da Rtl8a Rxrg S100a16 S100a4 Samm50 Sar1b Schip1 Sdhb Sdhd Sec11a Selenof Selenow Septin4 Serpinh1 Sert1 Sh3bgr Slain2 Slc16a1
Slc25a20 Slc25a3 Slc35f5 Slc38a2 Slc4a3 Sln Slpi Smim3 Smpd1 Snapin Snrnp27 Snw1 Snx3 Sod2 Sparc St3gal5 Stmn1 Suclg1 Sypl1 Tagln Tagln2 Taldo1 Tardbp Tfrc Tgm2
Thada Timm10 Timm13 Timm17a Timm21 Timm8a1 Tjp1 Tmcc2 Tmed2 Tmed7 Tmem134 Tmem147 Tmem14c Tmem256 Tmem65 Tnfrsf12a Tnni3k Tpm2 Tpm4 Tppp3 Tprg1l Trappc2 Tsc22d1 Tsc22d4 Tspan3
Tuba1b Tubb4b Tubb5 Txn1 Ube2j2 Ube2r2 Ubqln1 Uqcc1 Uso1 Usp28 Usp5 Wdr83os Wls Xirp1 Ybx1 Ybx3 Ywhah Zfp36l1
